Markers Of Inferior Olivary Complex In Myelencephalon PMID22996553
Mus musculus, Enrichr library HDSigDB Mouse 2021

Study: PMID:22996553
Set type: gene signatures collected for Huntington's disease research
Resource: https://www.hdinhd.org/

Genes (190):
Unc5b, Pkp2, Cpne8, Tesl2, Nell2, St6gal2, Erc2, Stat6, Pappa, Adra1d, Tox2, Igsf3, Ptk7, Usp53, Nlk, Plaat1, Fgf13, Chst9, Hoxd3, Nudt4, Mdga1, Cacna1e, Msc, Sema3d, Scn3a,
Nectin3, Lmo7, Tincr, Plcb4, Trpc3, Slc16a3, Mb21d2, Gabra2, Lin7a, Fzd7, Pou4f1, Grk3, Clmp, Synpr, Grin3a, Erc1, Gdpd5, Phactr2, Creb3l3, Tenm3, Rims4, Kcnh7, Nptx1, Slc36a1, Prkca,
Tamalin, Ptprh, Ankrd34c, Rasl11b, Fam78b, Calb1, Mgat5b, Cplx2, Diras2, Nrep, Hpgd, Tnfsf11, Rtp1, Ccdc3, Lrrc4c, Kcng1, Gpr26, Pthlh, Gpr139, Galnt17, Ppef1, Sema4f, Gabra4, Mlph, Pak1,
Nrgn, Mical1, Pdlim1, Tmem150c, Wnk2, Kcnj12, Adam11, Prmt8, Tnfaip8l3, Grin2a, Lama3, Yap1, Fmn1, Nos2, Des, Rps6ka6, Gpr4, Rasgef1b, Fras1, Ccdc85a, Eya1, Ntrk3, Fabp7, Foxp2, Tmem131l,
Rgs17, Cnih3, Grik3, Actr3b, Enc1, Nptxr, Kcna6, Calb2, Jph1, Rbp4, Pou4f3, Vstm2l, Kcnn2, Svil, Cpxm2, Col25a1, Pcsk1, Slc24a3, Cdh9, Lrrc3b, Chrna1, Lgi2, Epha7, Oc90, Syk,
Dab2ip, Cnr1, Efhd2, Pip5k1b, Gjd2, Ptprr, Pld5, Ppp1r1a, Ets2, Arhgef3, Phyhipl, Ccer2, Opcml, Casq1, Marchf4, Lrrc39, Adgra1, Gpr88, Eya4, Sulf2, Ajap1, Astn2, Foxp4, Ptpro, Hoxd1,
Dusp6, Crh, Asic2, Stc2, Xkr4, Tox, Chrna6, Rit2, Cd302, C1ql1, Cachd1, Arl9, Smpd3, Slc17a6, Tmem132b, Kit, Stk17b, Bdnf, Foxp1, Pkib, Tspan12, Galnt10, Sel1l2, Prl, Lmo1,
Tpd52l1, Kcns1, Myof, Rbm20, Slc10a4, Rrs1, Dok1, Adra1a, St8sia6, Stxbp6, Ecel1, Dok7, Camk2a, Cacnb3, Stbd1
